TPRKB
Homo sapiens, Harmonizome dataset CM4AI KOLF21J CRISPRi Gene Perturbation Atlas

TP53RK binding protein.  (NCBI Entrez Gene Database, 51002)

Set type: gene perturbation
Association: gene-gene perturbation associations by differential expression of gene A following perturbation of gene B
Measurement: gene expression by RNA-seq

Increased expression (397):
HCRTR2, TCL1A, KCNJ2, AIFM2, OSBPL3, OSBPL7, SLC25A45, CABLES2, STRIP1, TCL1B, DPYS, KCNRG, GABRA2, MED18, ESRRB, NFAM1, RAB3A, MRM1, DPYD, MICALL2, AZGP1, TBX19, PARP9, RENBP, BTN3A3,
PDE6G, MVP, CRTC2, ADCYAP1R1, GOLGA1, SKIDA1, ZNF205, RASA4B, SOX10, HGD, CCPG1, MZT1, NDST3, KREMEN2, ALOX12, ELF3, BTBD17, FAM110C, FAM110D, STK31, FBXL15, SPHK1, TP53TG5, DNAJA4, EIF1AD,
DERL3, SPON2, SGCG, NKD1, LHX6, EXOC8, NR4A1, EPHB6, SPAG1, EVPL, MTURN, IL2RB, CDK15, USP51, ZNF555, PPWD1, GADL1, CA4, ROBO2, POSTN, HAUS7, PER2, C14orf39, LGR6, USF1,
NUDT14, DRG2, TMEM140, DPPA3, CRIP2, RLN1, FBLN5, SLC22A1, TRIM39, LMNTD2, SPRR2F, DUSP1, LDB3, CADM4, CAPN6, C1orf74, NBPF10, ENKUR, TMEM170B, FH, ATP4B, CYB5D2, LMTK1, BST1, ZNF442,
ZNF606, IGFLR1, GORAB, OPRM1, FHIP1B, PLAAT5, TAFA1, H2BC26, H4C5, RTL10, SHLD3, TNS1-AS1, TENT5C, RUBCNL, ST6GALNAC4, MIDEAS, RTL8B, CRYBG2, SEPTIN1, FAAP100, CRYZL2P-SEC16B, H2BC12, TMEM278, ZMAT1, CLDN5,
IRF6, NAGPA, PGCKA1, CYP3A7, LCTL, RPH3AL, LEF1, APC2, PCDHB13, PIGV, SLC22A17, USH1C, NCAN, EFHB, ACOT6, PTPRO, TFPT, FAH, CCS, ZNF256, MRPL38, MON1A, RBM43, DENND3, STARD8,
ARMC12, GPR87, LGSN, RGS20, TACR3, C1QTNF1, RASAL1, DVL1, GSR, ZFP3, CACNG2, ATP2B2, PABPC5, CDKL4, ST8SIA1, FEZF1, ZNF789, F12, ZNF540, MCAM, WDR47, ADAM8, TAC1, MEGF10-DT, SERINC5,
OS9, HTR1E, MAGEE1, NDNF, C22orf42, TMBIM1, LMOD2, LAYN, C12orf60, GRK5, AS3MT, G0S2, DPEP3, TMEM102, CCDC158, CALCRL, VILL, DNAJB14, RRP7A, CLIC2, CLIC5, IBA57, SYPL2, GP6, C2orf15,
EFCAB8, P2RY11, HCK, NPTXR, CITED1, BCL6, BPNT1, HES1, RSPH9, TM4SF18, PCDH20, ADRA2C, RAB33A, SBSPON, BHLHA15, PDK1, CCDC175, GSDMB, UPK2, CDH20, MOK, MOG, PCDH15, DENND1C, PLLP,
FBXO43, EGR1, MDGA1, MAOA, SMIM10, SCUBE1, VWF, USP18, RPGRIP1, CPXM1, B9D2, TRAIP, RGS4, ITGA5, COL12A1, ARMCX5, FITM1, PRCD, PIK3C2G, ALG10, GALNT9, LOXL4, LPAR2, APOL2, SLC51B,
WNT5B, CAMK2N1, GATM, DNAH5, TBXAS1, LAG3, LY6G5B, ZNF408, PRIMA1, POFUT2, ICAM4, PBXIP1, WNK4, PTPN3, ADAMTS13, CLK4, FANCD2OS, PDGFRA, ZNF470, UGT3A1, ALDH1L1, LXN, CPM, SULT2B1, NEDD4L,
BIRC5, KMT2E, NUSAP1, ADM, TSPAN18, PBX4, GPR137, C8orf82, TRIM6, RNF175, ATRAID, BCL11A, FYN, ZNF426, DSP, RNF141, STX12, DNAJC24, NOL10, ATP5IF1, PDCL, NCAM1, TCEAL2, TJP1, UQCC2,
CDC7, CDH4, ZBED4, ANGEL1, C2CD2, MAEA, ZNRD2, PPP1R37, HLA-DRB1, CCKBR, TENT5A, TRIM9, WDR17, SSH3, SCN1B, SLC2A8, ZNF488, MAP3K8, GMPPB, VIPR2, SPEF1, TUBA1A, GRIK1, SIK1, ZNF433,
SYNM, C1orf50, TRIM35, RASL10B, CATSPER4, COL6A3, FAM50B, ADGRF3, GLYCTK, RABIF, XAB2, TRIM45, NAGS, SEC14L2, KCNJ3, MTFR1L, KIAA0513, GTPBP2, TOM1, TSPAN10, COPB1, DSE, FHL3, MBD2, CCDC169,
MLH3, PTPRN2, BRINP1, ELMOD3, PDCL3, DESI1, ITSN1, TUBGCP4, ATP2B4, GOLM1, HAUS4, ITFG1, PBRM1, PDXK, NDUFB10, WWC2, DHX8, LLPH, RABGGTB, DYNC1H1, RMND5A, ABI2, FAR2, HPS3, ZNF548,
PCDHA10, IL17RB, HDAC11, HSF2BP, ETV3, DPYSL5, CLCN4, ASB6, SCUBE3, DOT1L, SELENOT, ZC3H12B, ATG7, KDM4A, SYMPK, SENP2, KLHL12, ANKRD30BL, RABEPK, ZCCHC2, ADAT1, INTS7

Decreased expression (277):
TM2D1, ISG20L2, SLC29A2, KGD4, TTC39C, TONSL, RNF121, KLHDC7A, HUNK, B4GALNT4, OXA1L, COG6, CDA, KLHL4, MLLT3, LEPROT, RASGEF1B, BBS4, GCLM, POLR2G, ARMCX2, MED29, FCHO1, STX4, TTC23,
SURF2, CTIF, IQCB1, ABTB3, RASSF4, IFI30, CAB39, TSHZ2, NOCT, ELMOD2, WDR25, SLC16A1, CDHR3, AMBRA1, POLG, SNX19, CPSF4, EGLN3, SPDL1, STC1, PRMT6, LGALSL, ASPHD1, ALG5, CHMP4A,
ADI1, STRADB, TOMM5, RIOK1, DAPK3, ERCC1, HADHA, ZNF581, CLSPN, CEP295, TBC1D22B, RMND1, MBP, C1QBP, KHDRBS3, PDPR, PEX1, EPS8, RUBCN, WBP1L, ISOC1, CDK5RAP1, KCNK5, CC2D1A, HLA-DPB1,
CCDC85C, PRXL2C, SIRT6, MED12, ITPRID2, KREMEN1, MIGA2, NFKBIL1, MTERF3, MARCHF2, KRABD2, VMA22, FNDC10, PABIR3, GNPTG, SPDYE21, PJVK, ATOSA, PTPN18, POLR3GL, WASHC1, FCGRT, BORCS7, FN3KRP, SCARB1,
ZNF18, PRKCH, AIP, IPO13, MBNL3, PRADC1, CDK5RAP3, KLF15, LIPE, FGFRL1, IL15RA, TRIM62, POMZP3, ING1, PDS5A, SF3B1, SLC2A6, CYP39A1, PDLIM4, ZDHHC1, ERLEC1, PIGBOS1, MOCS3, BNIP2, E4F1,
IFNLR1, TRIM69, KCNH5, PPP1R13B, SPATA2, TBC1D10A, ACSS2, PLAC9, SRRD, MICB, CCDC51, DCAF11, SHANK3, SEC31B, SYTL1, GSTZ1, ABCG1, SIPA1, USE1, PARL, ICA1L, TEX22, NPW, HDAC6, LRRC27,
CHCHD2, TNXB, SLC2A10, GORASP1, CRYBB1, POLR3F, NPL, YWHAH, CCDC174, MICA, LRRC4B, KATNAL2, CRIP3, SLC17A5, HEY2, POLL, DEPDC4, TIMM9, ALKBH1, SUPT16H, CTCF, PPM1D, FBLN1, TEAD2, BCAR3,
CCDC47, HTATSF1, NTM, RPL30, ZNF24, SIK3, SLC35F2, PSMD5, NMT2, ZNF721, C17orf67, DAB2IP, NBPF3, NCKIPSD, MAIP1, PAPLN, ZC3H8, RUNX2, ITPRIPL1, TMEM43, RHOF, SERPINB6, CRPPA, GRB7, DLG4,
CLN3, HBP1, FANCF, RAB25, ZBTB21, SLC1A6, PPP1R16B, NFIC, HSD17B7, AIM2, PHLDB1, ZNF567, SNAPIN, KIAA0040, FANCE, JAK2, ZC3H3, IRAK1, NUDT6, HEXIM2, CREB3, HELZ2, SLC39A3, SENP8, TDRKH,
MAP2K7, POU3F1, CHD3, PBK, PRRX2, MPV17, MAPK13, ARHGAP25, POLD4, GMDS, PPP6R1, SYDE2, CARS2, ZBTB37, PTCHD1, GTPBP10, NDRG3, HIGD2A, SLC11A2, MIDN, DCPS, FN1, YWHAQ, DDX25, STK32C,
WIPI2, ATPAF1, KIAA1191, PSMA5, CHID1, UGGT2, SLC68A1, PYGB, LYSET, CTNNB1, METTL13, NXT2, RNPC3, SGCD, LMAN2L, DEDD, MAN2C1, CLASRP, RPP25L, RPS6KB1, NSMCE3, ABHD8, CEP76, MADD, TEX9,
NAT14, PI4KB
